Pyrazolanthrone
Homo sapiens, Enrichr library LINCS L1000 Chem Pert Consensus Sigs

Set type: genes differentially expressed after treatment with a drug or compound
Resource: https://maayanlab.cloud/sigcom-lincs/#/Download

Up-regulated or higher (238):
ADGRG1, ADO, AHCY, AHR, AK4, ALCAM, ALDH1A1, ALDH3A1, AMACR, ANP32B, ANXA1, APLP1, AQP3, ARHGDIB, ASNS, ASS1, ATF5, ATP8B1, ATP9A, AUTS2, B4GALT4, BANF1, BASP1, BBX, BHLHE41,
BLM, BMP7, BPIFA1, CADM1, CALB1, CBS, CCDC86, CCL22, CCND2, CD44, CDC25A, CDH3, CDH6, CHEK1, CLDN10, CLU, COG7, CPA3, CST7, CSTA, CTBP2, CTSW, CX3CL1, CXADR, CYB5A,
CYP1B1, DAB2, DACH1, DDIT4, DEPP1, DGKZ, DHFR, DHX32, DNAJB6, DNASE1L3, DNM1, DTX4, DYNC1I1, ECPAS, EFHD1, EIF4EBP1, ELF3, ENO2, ENTPD1, EPB41L1, EPB41L3, EPCAM, EPHA3, EPHX1, ERMP1,
F3, FAM107A, FASN, FEN1, FGF1, FOXC1, FSCN1, GABARAPL1, GABRP, GALNT14, GINS1, GNAQ, GNAS, GOLGA8A, GPC4, GPRC5B, GPX2, GRB10, GRB7, GRIA2, GRWD1, GUCY1A1, GUCY1B1, HDC, HEY1,
HSPA2, HSPA5, IGFBP2, IL17RB, IL2RG, ISYNA1, ITGB4, JAG1, JCHAIN, KBTBD11, KCNJ16, KCNJ2, KHSRP, KLF9, KLHL9, KLK6, KLRB1, KRT13, KRT17, KRT23, KRT5, KRT7, LGR5, LIMCH1, LMO4,
LPAR1, LYN, MAMLD1, MAP7, MCM6, MCOLN1, MMP7, MNAT1, MSMB, MTHFD2, MUC16, NASP, NCALD, NDRG2, NEBL, NEDD9, NTRK2, NUP210, NUP85, OLFM4, P4HB, PADI2, PARP2, PBX1, PCCB,
PCK2, PCNA, PEX11A, PFKL, PHGDH, PIK3C2B, PIK3R1, PIP, PIR, PLAAT3, PLPP2, PPM1H, PPP2R2B, PRG2, PROM1, PRR4, PSAT1, PSMG1, PTCH1, PTPRD, PTPRO, PUM3, PYCR1, QDPR, QKI,
RAB33A, RAB6B, RAI14, RAPGEF5, RARRES1, RCN1, RGS1, RNF125, RNF128, RRS1, SCGB1A1, SEMA5A, SFPQ, SHB, SLC12A2, SLC1A3, SLC1A5, SLC27A2, SLC37A4, SLC39A8, SLCO1B3, SMAD1, SMARCA2, SMC2, SNAP25,
SNX11, SORBS2, SPINT2, SPOCK2, SPRR3, SRC, STAB1, STATH, STC2, STMN2, SV2B, SYBU, TACSTD2, TCIM, TCN1, THBS1, TM9SF3, TMEM47, TNFRSF11B, TNFSF10, TNFSF13, TNIK, TNS3, TOX, TP63,
TRIM29, TUBB, TUBB6, TXNDC9, UBAP2, UCHL1, UPK1B, USP1, VCAM1, VOPP1, VTCN1, XBP1, ZNF395

Down-regulated or lower (241):
ARG1, STK17A, TMX4, TSPAN5, HSPB8, SERPINB2, MYBPC1, WTAP, IFITM2, DLK1, OLFML3, SLC35E2B, TTC39A, APOA1, KLK5, HOPX, ORM1, SRPX, GBP2, SERPINB9, DSG1, PKN2, SMTN, APPL2, KDM3A,
EGR3, PDLIM3, MXRA7, SCGB1D2, ITSN2, WDR45, RAP2B, WWTR1, LY96, SLN, IFI30, ADGRG2, SH2B3, ABAT, CHI3L1, SLC19A2, SFRP1, ISG15, HBP1, CRYBG1, NPC1, ZEB1, IL10RA, HOXC6, TTN,
PLBD1, LPIN1, CSRP1, TBC1D9, CKB, DNMBP, AIDA, MLPH, ARG2, PTX3, SERPINB1, AKR7A2, HP, TMEM135, TFPI, IGF2BP3, KDM5D, DUSP5, MCFD2, AK1, GM2A, WASHC4, FABP4, CDC25B, S100A12,
EMP3, PRKD1, PLAC8, CHIC2, ELOVL5, ANKRD10, CCNG2, MYL2, ATP6V1D, CKM, CD99, POLR2L, SPG11, CDKN1A, PRKCB, RAP1GAP2, GMPR, LEF1, OGN, ARPC1A, FN1, FBXO21, PKIA, SMPX, CSGALNACT1,
PAX5, CYB5R1, GUK1, EREG, NSG1, GADD45A, EGR1, NID1, COL16A1, GSTA4, IL11RA, THBS4, ACBD3, ACAT1, NFATC3, VNN1, F2RL1, IMPA2, SIRT3, RASGRP2, ELOVL4, ACTC1, OSER1, SULT1C2, ACTA1,
PDLIM4, NADK, SESN1, STEAP1, KLF2, ITPR3, DIRAS3, NR4A2, ZC3HAV1, YPEL5, POSTN, CTSZ, RAMP1, TP53I3, CD55, TIPARP, SELENOP, MAP4K4, CASP8, CTSL, MB, VPREB3, GNG12, IL13RA2, CCL20,
APOB, GLO1, ARMCX2, RNF11, TNNC2, TSPAN7, FAM3C, PXDN, VCL, HERC5, PHLDA2, GPX3, PFKM, POLG2, PALLD, GALE, MYL1, STUB1, NAV2, TMEM126B, GREB1, FOSB, SERINC5, SMCHD1, MMP1,
TFF1, SPON2, COL3A1, BAALC, LTA4H, ODC1, TMEM158, MAFB, KLHL21, CAV2, IGFBP1, ARHGAP6, ENDOU, VAMP5, KRT1, WLS, CPE, RPS4Y1, TOB1, ENPP1, CD200, DES, EFHC1, KLHL41, STAM,
AREG, G0S2, CHST15, GULP1, CAV1, AEBP1, TUBB2A, SELL, CA12, SC5D, IRS1, NT5E, CSRP3, CDA, SCML1, MAN2A1, CKAP4, TNNT1, TAF10, GEM, SNAI2, WDR19, TOR1AIP1, UBL3, REXO2,
ANXA6, VPREB1, CREB1, EIF1AY, GSTT1, DDX3Y, RESF1, GSTM3, TNFRSF10B, CDKN2C, NEK7, AOX1, OPN3, PLS3, PEG3, TPM3
